# STAT3 (DataSet_03_260)

Organism: Homo sapiens
Source: KnockTF
Method: differential expression after knockdown or knockout of a transcription factor or cofactor; direction is not given

Most changed genes, in the source's order (500):
BCL2A1, ENPP2, FGFBP1, SOX9, BCL7B, G0S2, STAT3, RCN2, TPK1, MT1M, GLO1, TUBA1A, HPSE, KIFBP, RWDD4, ZCCHC24, MMP1, TNFAIP3, TPRG1L, APOBEC3B, TMEM45B, CORO2B, RASA2, ENPP5, PTGER2,
KCTD3, C8orf33, CD14, ANKRD52, LRRC49, OPN3, SECISBP2, BEAN1, TYW3, PTGES, SV2A, INSC, DPY19L2P2, CDH1, TMEM158, FAM174A, COL4A1, CA11, NFE2L3, TNFRSF9, DYRK2, COQ5, MTMR6, CNTNAP3, TP53I3,
XK, WDFY1, CDK6, MUC1, LOX, TADA2B, CDH3, TM2D3, WASF3, GPNMB, BEX4, PRR5, SDC4, GEMIN5, TMEM200B, BPGM, UBE2E3, RHOV, HMGN5, ARHGAP18, CYB5B, SLC4A8, PGM1, RAB39B, FUNDC1,
WEE1, CCNA1, KLHL12, CASP7, SERINC5, RASL10A, UPK3B, LXN, LMNB1, PRPF38A, TCF19, IL32, PALM2AKAP2, KIT, OTUD6B, TNFRSF11A, IL6R, MANSC1, PRR16, STAT4, VEGFA, CLIC2, KRT4, CARNMT1, ABTB3,
SH3D19, PDGFRL, TNNC1, FRMD6, TLCD1, PCYOX1L, SLC25A17, PHACTR2, NR2F1, CLEC2B, RPS27L, GPR137C, ELAPOR1, RTN4, SMAP2, MAL2, C10orf55, MDFIC, IGFBPL1, MXD1, RNF182, C1orf115, UTRN, NFE2, ST6GALNAC3,
MINPP1, C7orf57, ANKRD2, PPP2R5E, CCNE2, POFUT4, KMT5A, AFAP1L2, FOSL1, NFIA, SPRY2, PUDP, EDEM3, CYFIP2, NAPSA, MEIS3P1, CCNG1, STING1, ERP44, IGFBP4, AP1S2, DUSP6, ELMO3, STC1, KCNK5,
PPL, SCML1, ADAM12, SDC1, NPTX1, TNFSF13B, RAB8B, PTAR1, SEC61A2, GRAMD1C, ERO1B, LEPROTL1, SLC4A4, TCHH, ANKRD13C, HOXA10, C11orf68, CRISPLD1, EFNA3, ARL4C, STX3, BST2, GOLT1A, ANTXR2, LAMC1,
IGSF10, F2RL2, AKAP5, ASB9, DENR, HMMR, TNIP3, C4orf46, POR, DTX4, KRT80, MAPKAP1, HDGF, AP3M1, PIM3, DHRS13, EGLN3, HLA-DMA, EGF, LIPG, C19orf12, ORAI3, LINC01588, CTH, SGPP2,
SERTAD2, MFF, USP31, OSTC, SCG5, C1S, PTPN14, PHF13, POLR1F, FGF7P3, HACD2, GBP1, SNAI2, STYK1, NALF2, PLSCR4, ZHX1, DOLPP1, TNFAIP1, CPVL, OXSR1, PGBD1, ABCG2, SLC46A3, MX1,
NOG, CUZD1, CXADR, BST1, CMTM3, CYLD, POLE3, CFHR4, SLK, RASSF2, ELF3, ELOVL4, LEMD1, JUN, TNFRSF10B, ACSL5, DPY19L1, SPINK2, PLEKHA1, TOB1, SERTAD4, SERPINH1, POMP, C5orf22, SAR1B,
ZNF426, GINS1, RAP2B, CYP4F11, SPHK1, C17orf58, KLHDC9, LCOR, ARFGAP3, ABCA13, SAMTOR, TSPAN2, COL17A1, MARCKSL1, HCG11, ESYT1, PIGW, C1R, ADGRG2, HMG20A, CDC50B, RAB17, CFAP20, DAPK1, SPINK1,
TBL1X, JAM3, PEX11B, RRAD, RAP2C, HINT3, MYBL2, AHR, PMCH, TTPAL, KLHL2, ANKRD33B, RALYL, GFPT1, ZNF600, RAB11FIP5, SLC12A8, TXNDC15, RBM11, MX2, DNMBP, GSTA4, CSGALNACT1, SH3BGRL2, ARRDC3,
HSDL2, SRGN, GDI1, TAF13, ARHGEF26, EMILIN3, PCDHB2, E2F7, PDE4D, KRTCAP3, NTAQ1, THBS1, SLPI, SLC35A1, LOC100132891, SLC4A11, ZNF670, EI24, MAMLD1, RHOQ, STC2, SMURF2, NGF, TM7SF2, BIRC3,
HHEX, TNFSF9, HPCAL4, H3C1, MFSD6, SFTA3, LRP12, ZFAND3, NFYB, SLC31A1, CYP4F3, UGT2B28, CHGA, ZMYM4, CLIC3, CDC25B, SDCBP, CDC6, TET1, NUS1, NAV3, PRDM13, SYP, QSOX1, AKR1C3,
SMTN, CYP26A1, NT5E, SGPL1, TPTE, PLLP, CPT1A, DAB2, ELK3, INTS5, DNAJB14, SLC16A14, SYT1, FAF2, RRAS2, TMPRSS3, ZNF813, ADM, LTBP2, CEBPD, HHIPL2, ACSL1, NFIB, KIAA0319, TAF11,
GJB2, LIFR, ETS1, GCLC, JARID2, F13A1, SMAD5, ZNF268, DTX3L, PRPS2, FREM2, DNAJB6, EID3, ZNF318, SLC26A2, KRT15, TSPAN8, IER3, ATP6V0E2, RRAGD, FBXL2, IL24, B4GALNT1, ATP2B1, SMYD5,
FTSJ1, RAB9B, PTGR3, HMBOX1, PRSS16, ZNF114, TDG, CLDN12, KLHL21, ZNF805, ZNF367, SLC27A2, GALNT11, LMO3, CBLN2, POLD2, TMT1B, ROGDI, CLCN2, ABHD13, GPX3, ERI1, NAP1L2, SRD5A1, GBP2,
LAMP2, SOAT1, VANGL1, FBXW4, RAP1B, NR4A3, SMARCAD1, LONRF2, JAKMIP3, AVPI1, UBASH3B, TMEM145, TCF24, PLEKHM3, SLC16A1, TMTC3, TRERF1, NAMPT, MRPL48, VSIG10L, IPMK, ARHGEF6, GYG1, SGK2, KCNRG,
H2AC8, POPDC1, ADAM19, CROT, LRRC47, SLC7A11, PLA2G4A, NR2E1, ATXN10, B4GALT5, TEC, USP38, EEF1AKMT1, MAP2, PRAME, ZNF570, ZBTB20, FOXD1, SH3RF3, ARFIP2, FAM162A, GLRX5, TMEM86B, OTUB2, TTLL11,
SLC17A5, GRHL2, NEFL, SH3BGR, UBLCP1, PTS, CSF2, SPMIP5, ZNF22-AS1, NEURL3, C2CD2, CCNYL1, DET1, STK26, PON3, JPT2, HLA-DMB, SCN1B, GJA1, MPZL2, CYP26B1, STXBP1, KLHL23, RAVER1, ARL5B
